Organism: Homo sapiens
Source: Harmonizome dataset LINCS L1000 CMAP Signatures of Differentially Expressed Genes for Small Molecules
Set type: small molecule perturbation
Association: gene-small molecule associations by differential expression of gene following small molecule perturbation
Measurement: gene expression by L1000 assay

Increased expression (20):
AZGP1, CAMK2N1, CCL5, CDCA4, CDKN1A, CLC, CST3, CST7, DENND2D, EDN1, GZMA, HSD17B11, IFITM1, IRS2, MTUS1, NKG7, POSTN, SPRY2, SULF1, SYNE2

Decreased expression (32):
- 1060P11.3
- ACOT9 (acyl-CoA thioesterase 9)
- ARG2 (arginase 2)
- BNIP3 (BCL2 interacting protein 3)
- CRYAB (crystallin alpha B)
- CYP1B1 (cytochrome P450 family 1 subfamily B member 1)
- DDIT4 (DNA damage inducible transcript 4)
- DHRS2 (dehydrogenase/reductase 2)
- ELF5 (E74 like ETS transcription factor 5)
- FRZB (frizzled related protein)
- H2BC12 (H2B clustered histone 12)
- H2BC12L (H2B clustered histone 12 like)
- HSPD1 (heat shock protein family D (Hsp60) member 1)
- IGFBP3 (insulin like growth factor binding protein 3)
- KCNJ16 (potassium inwardly rectifying channel subfamily J member 16)
- LPL (lipoprotein lipase)
- MAGEA3 (MAGE family member A3)
- MAGEA6 (MAGE family member A6)
- NPR3 (natriuretic peptide receptor 3)
- PAX8 (paired box 8)
- PCOLCE2 (procollagen C-endopeptidase enhancer 2)
- PDGFRA (platelet derived growth factor receptor alpha)
- PGM1 (phosphoglucomutase 1)
- PLTP (phospholipid transfer protein)
- PRDX4 (peroxiredoxin 4)
- PRKCA (protein kinase C alpha)
- QPRT (quinolinate phosphoribosyltransferase)
- S100A2 (S100 calcium binding protein A2)
- SAP30 (Sin3A associated protein 30)
- SERPINE2 (serpin family E member 2)
- SFRP1 (secreted frizzled related protein 1)
- SLC2A5 (solute carrier family 2 member 5)

Gene set: BRD-A18328003_GDC-0980_HA1E_24_h_0.12_um
